CPC006 MCF7 24H-temsirolimus [ci779]-10.0
Homo sapiens, Enrichr library LINCS L1000 Chem Pert

Set type: genes differentially expressed after treatment with a drug or compound
Resource: https://clue.io/

Up-regulated or higher (22):
ABI2, AMACR, ATXN2L, CCND2, CCR9, CFAP68, CLN8, CUL4B, EI24, FERMT2, GUF1, HTR3A, JUN, KCNJ12, MARS1, PWP1, RAD50, SLC25A46, SMNDC1, TAF1A, ZNF83, ZXDB

Down-regulated or lower (12):
BATF, ANXA11, CARMIL1, DPY19L2P2, MYL9, DTNB, TFDP1, DSG2, SPEN, CD86, DNPH1, BPESC1
